Silenced gene: GLRX5
Species: Homo sapiens
Database: CM4AI KOLF21J CRISPRi Gene Perturbation Atlas, Harmonizome

Up-regulated genes (198):
TMEM217, ARSH, PGAM4, NR1H4, SPAAR, FAM180A, SPEF1, GATA3, C8orf48, CARD6, SPNS3, CLDN9, ZNF264, SKOR2, ACKR1, SACK1A, LMX1A, GML, RALBP1, RGL4, SYT15B, ZNF34, MAPKAPK5, AMIGO3, CRIP1,
PRSS56, TPRG1, PRRT1B, CDRT15L2, NT5C1A, SLC6A4, SHISA8, IFITM5, ACER1, ZNF467, CPA2, SPATA31G1, COL6A5, EXOC1L, SMYD3, H3C3, GPBAR1, LOC128125822, KCNK9, ASB10, TPRG1L, OTOS, SLC6A3, MYADML2, CEACAM20,
UGT1A7, C18orf63, TRPV5, SPEGNB, TACC2, CFHR5, INSL4, EPG5, ATG2B, VWA3A, BEND2, SLC38A3, FRMD7, ANKRD40CL, DLL4, NGB, C1orf105, CDHR5, ZC3H11D, TPH1, ITGAD, HOXC10, IGFL3, OR2A1, GREM1,
H2AC1, LITAFD, DDX4, ASB5, SPEF2, CCN6, SMCO3, POTEF, FAM240A, TSGA13, MYH6, CIMIP3, PTGER4, CCN5, CARNS1, COA7, ARHGAP36, TSLIG3B, SLC22A1, OTOF, SCRT2, RORC, MZT1, CATSPER3, SLC5A5,
B4GALNT2, WFDC13, TSTD2, SERPINB8, GABRA4, YWHAH, SPATA31E1, UROC1, MS4A15, LY6G6C, FBXO47, GPR68, RGS7, FIMP1, ADIPOQ, MPZL2, GRM6, XXYLT1, BLK, NRGN, CADM4, KLRF1, NOG, TEX13B, MMP10,
CNKSR3, SOX18, BMP3, TNS3, USP28, DNAH17, TMEM167B, GATA1, FAM178B, TBPL1, MGAM2, TRIM7, GCNT2, IGIP, GOLGA8K, SIRPG, SFTPD, TSPAN32, NCR1, CNGB1, CCL27, AFAP1, CFHR3, COPB2, PRR35,
UGT2A1, KLHL41, RTN4RL1, NUPR1, TAB3, SLC22A10, C5orf46, SLC9B1, SLC22A25, DYNAP, LRRC74A, PKN3, TGM1, ATP13A2, GAD2, COL20A1, CD19, NKX6-1, LDHC, RGCC, GID4, FOXL1, SLC26A1, NOL9, ITGA8,
PEX5L, TNFSF15, BTN3A2, MISP, CTXND2, GJB1, CLDN22, SPATA22, ARL3, TNIP1, DMTN, SERTM2, SHMT2, IL22RA2, DNAAF2, ALOX15B, MAMDC4, TGFBR2, OR56B2, SPDYE11, TUBA3E, SPOCD1, FNDC5
